Gene list: LJP005 MCF10A 3H-PD-0325901-1.11
Species: Homo sapiens
Database: Enrichr library LINCS L1000 Chem Pert
Set type: genes differentially expressed after treatment with a drug or compound
Resource: https://clue.io/

Up-regulated or higher (33):
PDCD4, ASS1, OSBPL9, RGS2, SPARC, SYNGR1, TNFSF10, KIF14, ID2, MATN2, S100A8, TRIM29, DNAJB2, EFEMP1, LITAF, LAMP5, KRT17, KRT7, RHOB, PCCB, STAT3, GJA1, DUSP1, TSC22D3, JUP,
TLE4, BLNK, CD24, CYP1B1, COCH, PTGIS, STOM, LCN2

Down-regulated or lower (87):
- ADAM28 (ADAM metallopeptidase domain 28)
- ADO (2-aminoethanethiol dioxygenase)
- ADORA2B (adenosine A2b receptor)
- AMIGO2 (adhesion molecule with Ig like domain 2)
- AREG (amphiregulin)
- ARHGEF2 (Rho/Rac guanine nucleotide exchange factor 2)
- ARL4C (ARF like GTPase 4C)
- AZGP1 (alpha-2-glycoprotein 1, zinc-binding)
- BHLHE40 (basic helix-loop-helix family member e40)
- CD1E (CD1e molecule)
- CD52 (CD52 molecule)
- CDCP1 (CUB domain containing protein 1)
- CPD (carboxypeptidase D)
- DUSP4 (dual specificity phosphatase 4)
- DUSP5 (dual specificity phosphatase 5)
- DUSP6 (dual specificity phosphatase 6)
- E2F2 (E2F transcription factor 2)
- EFHD2 (EF-hand domain family member D2)
- EGR1 (early growth response 1)
- EGR2 (early growth response 2)
- EGR3 (early growth response 3)
- EIF4A1 (eukaryotic translation initiation factor 4A1)
- EPHA2 (EPH receptor A2)
- EREG (epiregulin)
- ETV5 (ETS variant transcription factor 5)
- EXOSC4 (exosome component 4)
- F3 (coagulation factor III, tissue factor)
- FABP7 (fatty acid binding protein 7)
- FHL2 (four and a half LIM domains 2)
- FJX1 (four-jointed box kinase 1)
- FOSL1 (FOS like 1, AP-1 transcription factor subunit)
- FOXA2 (forkhead box A2)
- GALNT6 (polypeptide N-acetylgalactosaminyltransferase 6)
- GEM (GTP binding protein overexpressed in skeletal muscle)
- GLIPR1 (GLI pathogenesis related 1)
- HBEGF (heparin binding EGF like growth factor)
- HES1 (hes family bHLH transcription factor 1)
- HMGA2 (high mobility group AT-hook 2)
- HNMT (histamine N-methyltransferase)
- HOXB2 (homeobox B2)
- IER2 (immediate early response 2)
- IER3 (immediate early response 3)
- IL1B (interleukin 1 beta)
- ITGA6 (integrin subunit alpha 6)
- KCNN4 (potassium calcium-activated channel subfamily N member 4)
- KLF10 (KLF transcription factor 10)
- KRT18 (keratin 18)
- LDLR (low density lipoprotein receptor)
- LIF (LIF interleukin 6 family cytokine)
- LYZ (lysozyme)
- MAFF (MAF bZIP transcription factor F)
- MEF2C (myocyte enhancer factor 2C)
- MPZL2 (myelin protein zero like 2)
- MYC (MYC proto-oncogene, bHLH transcription factor)
- NET1 (neuroepithelial cell transforming 1)
- NKX3-1 (NK3 homeobox 1)
- NOSIP (nitric oxide synthase interacting protein)
- NRIP1 (nuclear receptor interacting protein 1)
- NRP1 (neuropilin 1)
- NT5E (5'-nucleotidase ecto)
- PAEP (progestagen associated endometrial protein)
- PHLDA1 (pleckstrin homology like domain family A member 1)
- PHLDA2 (pleckstrin homology like domain family A member 2)
- PLAT (plasminogen activator, tissue type)
- RGCC (regulator of cell cycle)
- RNASE1 (ribonuclease A family member 1, pancreatic)
- RNASE6 (ribonuclease A family member 6)
- RPIA (ribose 5-phosphate isomerase A)
- SATB2 (SATB homeobox 2)
- SH2B3 (SH2B adaptor protein 3)
- SLC20A1 (solute carrier family 20 member 1)
- SOX9 (SRY-box transcription factor 9)
- SPAG4 (sperm associated antigen 4)
- SPRED2 (sprouty related EVH1 domain containing 2)
- SPRY2 (sprouty RTK signaling antagonist 2)
- SPRY4 (sprouty RTK signaling antagonist 4)
- STEAP1 (STEAP family member 1)
- STX1A (syntaxin 1A)
- TFAP2B (transcription factor AP-2 beta)
- TFF3 (trefoil factor 3)
- TNFAIP6 (TNF alpha induced protein 6)
- TRD (T cell receptor delta locus)
- TRIB2 (tribbles pseudokinase 2)
- UPP1 (uridine phosphorylase 1)
- VEGFA (vascular endothelial growth factor A)
- WWTR1 (WW domain containing transcription regulator 1)
- ZFP36L1 (ZFP36 like 1 zinc finger CCCH-type)
